# Gentamicin-267 mg/kg in Corn Oil-Rat-Liver-3d

Organism: Rattus norvegicus
Source: Enrichr library DrugMatrix
Set type: genes differentially expressed in rat or human cells and tissues after a compound
Resource: https://ntp.niehs.nih.gov/drugmatrix/

Up-regulated or higher (308):
Mogs, Gnmt, Nek7, Aif1, Pttg1ip, A2m, Grn, Mtarc2, Tmem147, Cdo1, Ctsl, Pdia3, Canx, Tmed7, Atp5pb, Nr2f6, Lypla2, Fcgrt, Plekhf1, Snx3, Aspg, Apoc1, Kcna2, Cd302, Ftcd,
Oas1k, Selenow, Pawr, Plbd2, Hrg, Gck, Mtarc1, Mgat1, Ctss, Slc27a2, Asgr1, Trak2, C1qb, Emc3, Kynu, Cfi, Ivns1abp, Ntmt1, Ethe1, Arl2bp, Zfp354a, Gpat4, Psma6, Mgst1, Pabir1,
Timm23, Pemt, Tsku, Usp5, Mfsd2a, Hmgcr, Herpud1, Ube2b, Plg, Apcs, Ip6k2, Urod, C4bpa, Rapgef5, Vkorc1, Pbld1, Rdh16, Il1rap, Adh1c, Slc25a10, Cavin3, Pkdcc, Znrf1, Churc1, Slco2b1,
Irf7, Rnf8, Cd63, Slc3a2, Adtrp, Sds, HSD3B, Hhex, Smad5, Arf5, Ahcy, Macroh2a1, C1qc, Vdac3, Mgat4b, Tsc22d3, Hacl1, Chka, Ece1, Retreg1, Selenop, Txn1, Arf4, Psmd3, Cdc50a,
Scarb1, Stac3, Tagln2, Psma5, Gjb1, Nop9, Clpx, Zfp189, Wbp1l, Mpc1, Pxmp4, Slc25a25, Akr1c14, Psme2, Irf2bpl, Dcxr, Sar1b, Vps51, Mat1a, Cpq, Klf9, Pklr, Pcolce, Dio1, Mrps7,
Psmd2, Cxcl9, Tnfrsf12a, Bri3, Litaf, Fcgr3a, LOC100910973, Hao2, Rab11a, Nme2, Emc10, Acads, Pgam1, Ppp1r3c, Camk1, Avpr1a, Icam1, Tat, Cpt1a, Cyp2f4, Upb1, Acsl4, Cyp2e1, Ccl6, Insig2,
Tram1, Ppp2r1b, Ibsp, Tcp1, Tyrobp, Ppa1, Adora3, Cdkn1a, C1qa, LOC679725, Txnip, Stat3, Itm2c, Tmem50a, Cnppd1, Cyp2a2, Atp5mc3, Fbxo7, Phb2, Txndc15, Proc, Adamts1, Smim14, Serpina11, Lurap1l,
Lamp1, C5h1orf50, Hmga2, Slc22a1, Vmp1, Tfam, Cdc42ep4, Igfbp3, Slc37a4, Rnase4, Cebpa, Polg2, Sub1, Tst, Tob2, Fmo5, Pdia5, Cideb, Vtn, Clcn1, Nherf1, Cfap20, F5, Selenof, Hspb8,
Enc1, Rbp1, Csrp1, Apoa2, Golga7, RGD1565889, Ubl3, Ppif, Ammecr1l, Gstt3, Napa, Cdh17, Maob, Ccdc80, Slc38a2, Nudt4, Pck1, Atp5mc2, Rhog, Gabarap, Akr1d1, Trim28, Ube2l6, Sult1a1, Psme4,
Tmem256, Acta2, Ppp2ca, Pnpla2, Mafb, Serpina3n, Per1, Prdx4, Orm1, Sod1, Mapk6, Pnp, C9, Itih4, Trak1, Urah, Fmo3, Dstn, Cldn3, Pccb, Ap2m1, C4bpb, Atp6ap2, Ndfip1, RGD1309362,
Gpnmb, Wfdc2, Mpnd, Fkbp1a, Furin, Depp1, Pnrc1, Klhl22, Itih3, Cxcl10, Sumo3, Minpp1, Snx5, Tmem254, Mst1, Agt, Hsd17b6, Cox18, Sert1, St3gal6, C2, Cp, Smpd1, Akr1a1, Rcl1,
Tnf, Serping1, SULT1C1, Ctsf, Usp18, Dusp7, Pigr, Lcat, Acp2, Apoa5, Fth1, Amacr, Havcr1, Cdc42, Bsg, Il6r, Hck, Pgcka1, Tmem176a, Clu, Stradb, Lyve1, Cd14, Rab17, Clec4f,
Socs2, Ndufb11, Ndufb5, Pon1, Arl8b, Nr1h4, Cyp2c11, Lgals3bp

Down-regulated or lower (292):
Fos Lman1 Rps3a Ccs Atp5po Bkgd Hspa8 Vps29 Eif5b-ps1 Slc22a7 Ang Mal2 Crot Dab2ip Rida Bag3 Bet1 Zfp36l1 Fkbp11 Ttn Psma4 Prlr LOC100125365 Reep6 Ehhadh
Fabp7 Naxd Ugt2b15 Cmbl Spp2 Cyp2c6 Gsta2 Cycs Nptxr Gfm1 Lrp1 Glyatl2 Gadd45a Cisd1 Alb Kank1 Fabp1 Oaf Erlin1 Fasn Babam2 Acadl C18h18orf32 Fbxw11 Nr0b2
Atp5f1a Srsf5 Trnt1 Sdhd Gne Eef1b2 Hsd17b2 Pef1 Creg1 Gars1 Ldhal1 Tacr1 Comt Pfdn5 Atp5f1c Tmed9 Nr1h3 Tmem14c Cyp51 Alad Katnbl1 Fam120a Cox7b Otc Inpp5b
Prph Uqcrc2 Decr1 Manf Fads2 Lactb2 Dlc1 Serf2 Dnajc3 Dnaaf9 Anp32a Baat Acly Pecr Ergic1 Popdc2 Hnrnpm RGD1565157 Rpl39 Hp Atp5mf Aldh3a2 Lipc Tubb4b Calm2
LOC685548 Gc Adi1 Rpl12 Uqcrh Cox7a2l Psmb7 Tln2 LOC120101643 Pcca Chpt1 Tent2 Mrpl16 Cxcl12 Tbca Rps20 Tfrc Hmgn1 Cyp1a2 Pxmp2 Vegfa Acadm Nfib Med1 Tnfrsf9
Reln Nfe2l2 Btf3 Hadhb Akr7a3 Gnpnat1 Rpl29 Aifm1 Mrps23 Rrbp1 Park7 Tpt1 Aadac Rpl23 Luc7l2 Hsd17b12 Nt5e Rps17 Mlycd Slc10a1 Fh Jun Ddhd1 Irf1 Grhpr
Irak1 Pgap6 LOC302085 Ptprj Hspe1 Iah1 Ubqln1 Dpys Mrfap1 Rreb1 Slc6a13 Snw1 Slc40a1 Suclg1 Fndc3b Bckdhb Ltbp4 Gstm1 Gsta3 Abca8a Anpep Stt3b Azgp1 Mgat2 Retsat Serp1
Ier2 F10 Ddc Cyp4f6 G0s2 Cxxc5 Yipf1 Acaa1b Asic3 Trappc13 Fads1 Rps15 Sec23b Cyp2c22 RGD1564906 Uso1 Slc34a2 Notch2 Apoe Hnrnpk Rps8 Mrps35 Rps19 Sgta Ndufa10l1
Ugp2 Pmvk UGT1A6 Marchf6 Auh Ndufb8 Ssr3 Id3 Apoa1 Nlgn2 Acox2 Cd74 Copb2 Inhbe Ptgr1 Cpb2 Sult2a1 Ddx6 Cops9 Dnajb9 Rpl10 Tmem205 Osgin1 Ltn1 Samm50
Acox1 Nit1 Id2 Jade1 Hspa5 Sc5d G6pc1 Ugdh Mrpl30 Gdi2 Pfkfb1 Abcb11 Fgb Kdelr2 Lgals8 Prdx1 Adsl Ca3 Hectd1 Slc25a30 Hsd3b7 Eif2s1 Abcc6 Banf1 Msmo1
Hmgcs1 Agl Cpeb4 Prkd3 Pgrmc1 Dhrs3 Rad23b Coa5 Plaat3 Eci3 P4hb Kdelr1 Rnls Dlat Mdh2 Glod5 Fetub Cyp3a18 Mbl1 Myh9 Ephx1 Nsdhl Abcb6 Alcam Scp2
Rpl32 Carhsp1 Sparc Cbs Rps6 Gbe1 Rnf139 Rps11 Mrps9 Gucy1b2 Acaa2 Hadh Nrep Cth Srd5a1 Ccdc47
